BRD-K87399364
Homo sapiens, Harmonizome dataset LINCS L1000 CMAP Chemical Perturbation Consensus Signatures

Set type: small molecule perturbation
Association: gene-small molecule associations by differential expression of gene following small molecule perturbation
Measurement: gene expression by L1000 assay

Increased expression (279):
NME1, EPHA2, IFNA10, HK1, MMP27, MCM3, SRM, MDH2, TBC1D29P, MACROH2A1, WDR74, PRMT5, H2AX, SCRN1, GDF15, CSF3R, ARHGAP1, AKR1B1, LARP1, CPNE7, SSRP1, IKZF3, GALE, GNAS, ZNF783,
PTBP1, PSME3, RECQL4, RIC8A, RRP1B, SDC1, CTDSPL, S100A11, ALPG, AEN, KRT6A, IFNB1, FAM76A, TRPM2, IMPDH2, RPN2, INCENP, DPAGT1, TPM2, FARP1, HMGB1, CPSF1, SIRAL2, GALNT14, CELF1,
ENO1, SLC52A2, KLF2, ULBP1, PUM3, PYCR1, GPR4, RGSL1, SOX15, GGA3, FAM120A, CYFIP1, NOL9, TUBB6, POMGNT1, MNDA, HMBS, POLR2L, LMAN1L, AP2S1, CARS2, SPTBN5, CPNE1, IL2RB, COX8A,
KIR2DS4, FBL, CNGB3, VPS11, GGA1, LDHB, PPM1F, PPP1R14B, SLC7A1, LUZP2, NPLOC4, CDK2AP1, TAF10, U2AF2, BCL11A, ILK, PIK3CD, GRM8, TLX1, SLC45A2, DUS1L, DNAJC11, IFNA4, COPS7B, ANXA2,
KCND1, SNRPF, UBR4, BLMH, SOX12, DNAAF5, SEPTIN9, PACC1, PSMB4, ASIC1, RAB3B, ATIC, GMPR2, CDC16, REXO2, SLC25A6, SLC35F2, TCF20, SYN3, OR7C1, S100A10, GPR3, CAPN1, TNFRSF1A, FAU,
FOCAD, KCNAB2, SSH3, PA2G4, TCP10L, RNPEP, CD207, GABRB3, LAG3, ZIC4, ATP1B3, MRPS2, PPM1G, ZNF257, PSMF1, TBX21, HTR2C, CSNK2B, SMG5, JHY, TRMT112, CLUH, RPS28, PSMB2, RFPL2,
CNP, EIF3D, NDUFS8, KCNA3, FBXO7, PKD1P1, TMX2, STAU1, IFNA14, RPA1, NUP188, MYO10, PARP6, GSPT1, SRRM1, POTEKP, ARIH2, CDIP1, IGF2BP1, ARFGAP3, NAA50, ARAP1, TEX261, PARD3, SPRR1B,
PSMA7, ELOA2, KCNA5, B3GAT3, ACTN1, EML3, ALDOA, MRGBP, RPL7, CSNK2A1, TPM1, GYPC, FRS3, MLANA, RIPPLY3, RRP9, OSBPL10, SLC7A5, BCS1L, LAMC1, MCM7, CTNNBL1, SLC22A3, FAM168A, LDLRAD4,
LDHC, MMP24, RABGGTA, DPPA4, CXCR3, OR7C2, LINC00652, NOP56, GCN1, RAD23A, RUVBL2, PNOC, B4GALT5, TOMM40, EIF3F, DROSHA, LINC00339, CTNNA3, RAB25, ANP32A, APBB1IP, REEP2, CDK4, HMGA1, PGD,
IL3, HDGF, RASGRP3, RAB15, DBN1, FLT3, ZC3H4, NELFCD, EVC, ZBTB44, NF2, IDH3B, ATAD3A, TAB1, SLC39A4, FGD1, PRF1, PSMB5, LASP1, LINC00588, MRPS34, LY6G6D, PGAP2, RPLP2, FOXE3,
KIR3DL3, ARHGEF12, SMG7, NOC2L, ILF3, POLR2E, TTC4, GPR75, TSPOAP1, EIF3H, PPP1R26, INTS11, ARPC1B, SLC5A7, PTPA, SIK3, TRPM1, ANKRD11, GSTP1, MTHFD1, DYSF, RERGL, SHFL, ADGRE3, OR7E24,
IFIT2, ASCL3, NFATC1, CD244

Decreased expression (194):
RPS18, RPL23A, IRAK4, RPS15, TNFAIP1, RPS23, CLIC2, TMT1A, RPS15A, RAB33A, IFT20, ARHGEF3, LMBRD1, TM2D3, RPS10, C1GALT1C1, PTPN21, TBC1D15, SLC33A1, RPL32, SLC19A2, ARID4B, MIS12, RAB21, FMR1,
MBTPS1, ICAM1, STX2, SDF2, CNOT8, SAYSD1, PIK3CA, BCL6, ACSF2, FAM149B1, LY96, ENPP2, FBP1, NAT2, RPL41, MBIP, SREK1IP1, PMCH, PRDM13, RPL7A, DENND1B, WDR48, PAPSS2, RAB28, ZNF14,
NCALD, GCC2, MTRF1, CRTC1, SFT2D2, ZNF222, RPL31, PCDHB11, ALDH6A1, P2RX4, RPLP0, SLIT2, ZNF614, CASP6, GPR173, CX3CL1, PRMT7, ACTR6, BDH2, TMEM50B, DCAF6, PLCL2, SAR1B, SLC17A5, GDPD2,
VEZF1, VPS26C, TEFM, SLC10A3, PLXNA3, BNIP3L, GCFC2, DNAJC12, CRIPT, DERL2, CLN5, PPP2R5A, BTD, CHMP1B, VCPKMT, TNKS2, SLC26A2, HPGD, SULT1A1, RBM34, MOSPD2, MRFAP1L1, ENPP4, HSPA4L, HBP1,
NAP1L3, INSIG2, MCCC1, ETAA1, SPC25, ACKR3, EZH2, PIGN, ZBTB1, CXCL13, STK17A, ZNF184, CD55, LIPT1, DBT, PGAP1, CCNT2, SOX5, HCCS, ETFDH, ARMCX3, ZNF770, MDFIC, DHX40, SHOC2,
USP6NL, ANGEL2, CCDC92, MOAP1, ANKRA2, RWDD3, PRG4, NDFIP1, SLC7A2, FBXO21, CCNJ, SLC39A8, MYNN, PSMD10, SLC25A40, PRKAA1, SUPT7L, RAB3GAP2, AGA, CENPI, BEX1, AGGF1, ACADS, ATXN3, DNAJC22,
ADAM12, MAN1A2, ZKSCAN4, QKI, ICAM3, PCMT1, EMC6, BTN2A1, MLYCD, FPGT, PCDHA9, PCDHA5, COMMD3, TMEFF1, SEPTIN8, TBC1D19, DARS2, EXOG, NVL, ATF7IP2, PRDM4, TMEM187, RIOK2, BLTP3B, TMEM267,
PRPS1, GMCL1, F3, LANCL2, FEZ2, ETV1, KLHL7, FKBP14, RPL6, IL10, TMEM59, TTC23, PGM3, PJA2, ZDHHC17, IFNGR1, TMPRSS4, DNALI1, HADHA
